Set: Ralimetinib dimesylate_HS-578T
Species: Homo sapiens
Database: Harmonizome dataset Tahoe Therapeutics Tahoe 100M Perturbation Atlas
Description: Ralimetinib dimesylate perturbation in HS-578T cell line (Tahoe Therapeutics)
Set type: drug perturbation
Association: gene-drug perturbation associations by differential expression of gene following drug perturbation
Measurement: gene expression by RNA-seq

Increased expression (100):
- SPOCK1 (SPARC (osteonectin), cwcv and kazal like domains proteoglycan 1)
- VIM (vimentin)
- TRIO (trio Rho guanine nucleotide exchange factor)
- SPARC (secreted protein acidic and cysteine rich)
- NDRG1 (N-myc downstream regulated 1)
- KCNMA1 (potassium calcium-activated channel subfamily M alpha 1)
- PSD3 (pleckstrin and Sec7 domain containing 3)
- ENO1 (enolase 1)
- HSP90AA1 (heat shock protein 90 alpha family class A member 1)
- HSP90AB1 (heat shock protein 90 alpha family class B member 1)
- PTK2 (protein tyrosine kinase 2)
- RPS12 (ribosomal protein S12)
- BNIP3L (BCL2 interacting protein 3 like)
- NALF1 (NALCN channel auxiliary factor 1)
- CADM1 (cell adhesion molecule 1)
- ASPH (aspartate beta-hydroxylase)
- PRELID2 (PRELI domain containing 2)
- PLOD2 (procollagen-lysine,2-oxoglutarate 5-dioxygenase 2)
- DLG1 (discs large MAGUK scaffold protein 1)
- ANKRD11 (ankyrin repeat domain 11)
- FMNL2 (formin like 2)
- ZBTB20 (zinc finger and BTB domain containing 20)
- LDHA (lactate dehydrogenase A)
- NAV2 (neuron navigator 2)
- RBMS3 (RNA binding motif single stranded interacting protein 3)
- AGAP1 (ArfGAP with GTPase domain, ankyrin repeat and PH domain 1)
- IGFBP7 (insulin like growth factor binding protein 7)
- PDE10A (phosphodiesterase 10A)
- TGFBI (transforming growth factor beta induced)
- HIVEP2 (HIVEP zinc finger 2)
- ATP13A3 (ATPase 13A3)
- B2M (beta-2-microglobulin)
- DOCK5 (dedicator of cytokinesis 5)
- HYOU1 (hypoxia up-regulated 1)
- VEGFA (vascular endothelial growth factor A)
- RPS3 (ribosomal protein S3)
- PPFIBP1 (PPFIB scaffold protein 1)
- MYO10 (myosin X)
- KIF1B (kinesin family member 1B)
- EGFR (epidermal growth factor receptor)
- CAMTA1 (calmodulin binding transcription activator 1)
- GOLGA4 (golgin A4)
- RPL37A (ribosomal protein L37a)
- DOCK7 (dedicator of cytokinesis 7)
- VCAN (versican)
- KMT2C (lysine methyltransferase 2C)
- FLNA (filamin A)
- RUNX1 (RUNX family transcription factor 1)
- MTDH (metadherin)
- MYH9 (myosin heavy chain 9)
- CALR (calreticulin)
- FBXL13 (F-box and leucine rich repeat protein 13)
- EIF2AK2 (eukaryotic translation initiation factor 2 alpha kinase 2)
- SPTBN1 (spectrin beta, non-erythrocytic 1)
- EDIL3 (EGF like and discoidin domains 3)
- LPP (LIM domain containing preferred translocation partner in lipoma)
- KDM2A (lysine demethylase 2A)
- ESYT2 (extended synaptotagmin 2)
- GBE1 (1,4-alpha-glucan branching enzyme 1)
- NFE2L1 (NFE2 like bZIP transcription factor 1)
- ANKH (ANKH inorganic pyrophosphate transport regulator)
- OGA (O-GlcNAcase)
- SLC22A23 (solute carrier family 22 member 23)
- ANKRD12 (ankyrin repeat domain 12)
- ALCAM (activated leukocyte cell adhesion molecule)
- YEATS2 (YEATS domain containing 2)
- PARP8 (poly(ADP-ribose) polymerase family member 8)
- PLEKHA4 (pleckstrin homology domain containing A4)
- IMMP2L (inner mitochondrial membrane peptidase subunit 2)
- BNC2 (basonuclin zinc finger protein 2)
- TNS1 (tensin 1)
- ZNF292 (zinc finger protein 292)
- GRB10 (growth factor receptor bound protein 10)
- RB1CC1 (RB1 inducible coiled-coil 1)
- COL6A2 (collagen type VI alpha 2 chain)
- KMT2E (lysine methyltransferase 2E (inactive))
- STC2 (stanniocalcin 2)
- ZNF148 (zinc finger protein 148)
- FYN (FYN proto-oncogene, Src family tyrosine kinase)
- MACF1 (microtubule actin crosslinking factor 1)
- ASAP1 (ArfGAP with SH3 domain, ankyrin repeat and PH domain 1)
- LIMS1 (LIM zinc finger domain containing 1)
- IFI6 (interferon alpha inducible protein 6)
- TNRC6B (trinucleotide repeat containing adaptor 6B)
- RPL36 (ribosomal protein L36)
- HIP1 (huntingtin interacting protein 1)
- TBC1D5 (TBC1 domain family member 5)
- MTSS1 (MTSS I-BAR domain containing 1)
- UBA6 (ubiquitin like modifier activating enzyme 6)
- PDIA3 (protein disulfide isomerase family A member 3)
- PTPRM (protein tyrosine phosphatase receptor type M)
- PCBP2 (poly(rC) binding protein 2)
- UACA (uveal autoantigen with coiled-coil domains and ankyrin repeats)
- NAV1 (neuron navigator 1)
- DPYSL2 (dihydropyrimidinase like 2)
- SLC25A37 (solute carrier family 25 member 37)
- SKIC3 (SKI3 subunit of superkiller complex)
- TTC3 (tetratricopeptide repeat domain 3)
- TPM4 (tropomyosin 4)
- BACE2 (beta-secretase 2)

Decreased expression (100):
FN1, IGFBP3, HSPA5, GAPDH, COL1A1, SERPINE1, TM4SF1, IER3, CXCL8, CD44, UBC, ACTG1, LOX, H1-0, INHBA, MAP1B, MT1X, EGR1, FTH1, PALLD, PDLIM5, VCL, OSMR, BHLHE40, WWTR1,
MARCKS, F3, EXT1, PABPC1, LOC112694756, CALU, STC1, TFPI, CANX, POSTN, ELL2, TMEM263, ITGA5, GNB1, SLC39A14, CLIC4, ANKRD28, RHEB, POTEF, SOD2, RPL8, TUBB, NAMPT, AHNAK, PHLDB2,
PHLDA1, IL6, FSTL1, ANLN, SLC7A2, TMEM158, DPYD, TAPBP, HDLBP, PTMA, ERO1A, PTGS2, THY1, S100A9, RHOA, WASF2, NABP1, S100A10, RPL34, HNRNPA2B1, MAP1LC3B, HSP90B1, IRF2BP2, LMAN1, ACTN4,
CAPZA1, CHCHD2, CALM3, ITGA2, PPIB, SLC38A2, RAD21, ITGB1, PJA2, CALD1, ITGB3, HMGB1, RSU1, CALM2, HBP1, UFM1, GLIS3, CXCL3, ARF1, EIF1, SERPINE2, XPO7, DEK, FBN1, HAS2
